# AF-53-GC97_10uM

Organism: Homo sapiens
Source: Harmonizome dataset NIBR DRUG-seq U2OS MoA Box Gene Expression Profiles
Set type: drug perturbation
Association: gene-drug perturbation associations by differential expression of gene following drug perturbation
Measurement: gene expression by RNA-seq

Dose=10uM (Novartis)

Increased expression (111):
- RPL35 (ribosomal protein L35)
- CDPF1 (cysteine rich DPF motif domain containing 1)
- UPP1 (uridine phosphorylase 1)
- FAU (FAU ubiquitin like and ribosomal protein S30 fusion)
- CDC20 (cell division cycle 20)
- FDXR (ferredoxin reductase)
- TRMT112 (tRNA methyltransferase activator subunit 11-2)
- RPL32 (ribosomal protein L32)
- NME1 (NME/NM23 nucleoside diphosphate kinase 1)
- RPL31 (ribosomal protein L31)
- GPX1 (glutathione peroxidase 1)
- RPL13A (ribosomal protein L13a)
- RACK1 (receptor for activated C kinase 1)
- RPS10 (ribosomal protein S10)
- AKR1A1 (aldo-keto reductase family 1 member A1)
- RPL8 (ribosomal protein L8)
- TIMP1 (TIMP metallopeptidase inhibitor 1)
- CHCHD5 (coiled-coil-helix-coiled-coil-helix domain containing 5)
- UQCR10 (ubiquinol-cytochrome c reductase, complex III subunit X)
- COX6A1 (cytochrome c oxidase subunit 6A1)
- BAX (BCL2 associated X, apoptosis regulator)
- EIF4EBP1 (eukaryotic translation initiation factor 4E binding protein 1)
- RPS18 (ribosomal protein S18)
- RPLP2 (ribosomal protein lateral stalk subunit P2)
- GSTP1 (glutathione S-transferase pi 1)
- HAX1 (HCLS1 associated protein X-1)
- RSL24D1 (ribosomal L24 domain containing 1)
- RPL18 (ribosomal protein L18)
- RPL18A (ribosomal protein L18a)
- COX5B (cytochrome c oxidase subunit 5B)
- BLOC1S1 (biogenesis of lysosomal organelles complex 1 subunit 1)
- MRPL52 (mitochondrial ribosomal protein L52)
- DMKN (dermokine)
- BUD31 (BUD31 spliceosome associated protein)
- NDUFS8 (NADH:ubiquinone oxidoreductase core subunit S8)
- NDUFB7 (NADH:ubiquinone oxidoreductase subunit B7)
- UBA52 (ubiquitin A-52 residue ribosomal protein fusion product 1)
- RPL15 (ribosomal protein L15)
- MZT2B (mitotic spindle organizing protein 2B)
- S100A11 (S100 calcium binding protein A11)
- POP7 (POP7 ribonuclease P/MRP subunit)
- PSMB3 (proteasome 20S subunit beta 3)
- RPS5 (ribosomal protein S5)
- GADD45GIP1 (GADD45G interacting protein 1)
- RPL23 (ribosomal protein L23)
- RPS15 (ribosomal protein S15)
- RPL7A (ribosomal protein L7a)
- RPL38 (ribosomal protein L38)
- MRPL13 (mitochondrial ribosomal protein L13)
- C19orf33 (chromosome 19 open reading frame 33)
- SERF2 (small EDRK-rich factor 2)
- TMSB10 (thymosin beta 10)
- TUBA1B (tubulin alpha 1b)
- SNRPB (small nuclear ribonucleoprotein polypeptides B and B1)
- RPS2 (ribosomal protein S2)
- IFI35 (interferon induced protein 35)
- C12orf57 (chromosome 12 open reading frame 57)
- RPS8 (ribosomal protein S8)
- NUPR1 (nuclear protein 1, transcriptional regulator)
- ELOB (elongin B)
- MRPL41 (mitochondrial ribosomal protein L41)
- SYTL1 (synaptotagmin like 1)
- RPSA (ribosomal protein SA)
- HSD17B10 (hydroxysteroid 17-beta dehydrogenase 10)
- COX4I1 (cytochrome c oxidase subunit 4I1)
- BLVRB (biliverdin reductase B)
- DDX39B (DExD-box helicase 39B)
- RPS9 (ribosomal protein S9)
- MRPL51 (mitochondrial ribosomal protein L51)
- RPP21 (ribonuclease P subunit p21)
- AURKAIP1 (aurora kinase A interacting protein 1)
- NDUFB11 (NADH:ubiquinone oxidoreductase subunit B11)
- RPLP0 (ribosomal protein lateral stalk subunit P0)
- ATF4 (activating transcription factor 4)
- ECI1 (enoyl-CoA delta isomerase 1)
- NAXE (NAD(P)HX epimerase)
- STOML2 (stomatin like 2)
- RPL12 (ribosomal protein L12)
- TUBB4B (tubulin beta 4B class IVb)
- RPS7 (ribosomal protein S7)
- NEDD8 (NEDD8 ubiquitin like modifier)
- LAMTOR2 (late endosomal/lysosomal adaptor, MAPK and MTOR activator 2)
- S100A9 (S100 calcium binding protein A9)
- SNRPC (small nuclear ribonucleoprotein polypeptide C)
- SLC1A5 (solute carrier family 1 member 5)
- TUFM (Tu translation elongation factor, mitochondrial)
- CLIC1 (CLIC family member 1)
- MS4A4A (membrane spanning 4-domains A4A)
- RPL41 (ribosomal protein L41)
- RPL35A (ribosomal protein L35a)
- NRGN (neurogranin)
- DDB2 (damage specific DNA binding protein 2)
- MRPL55 (mitochondrial ribosomal protein L55)
- NOSIP (nitric oxide synthase interacting protein)
- C19orf53 (chromosome 19 open reading frame 53)
- RPL3 (ribosomal protein L3)
- ANAPC11 (anaphase promoting complex subunit 11)
- CIAO2B (cytosolic iron-sulfur assembly component 2B)
- ETHE1 (ETHE1 persulfide dioxygenase)
- RPL36 (ribosomal protein L36)
- RPS11 (ribosomal protein S11)
- POLR2I (RNA polymerase II subunit I)
- FAHD2B (fumarylacetoacetate hydrolase domain containing 2B)
- OCIAD2 (OCIA domain containing 2)
- MAGED2 (MAGE family member D2)
- RPS17 (ribosomal protein S17)
- TNFRSF12A (TNF receptor superfamily member 12A)
- LGALS1 (galectin 1)
- TMEM9 (transmembrane protein 9)
- TBCB (tubulin folding cofactor B)
- MGST3 (microsomal glutathione S-transferase 3)

Decreased expression (47):
- DHRS2 (dehydrogenase/reductase 2)
- ACTG1 (actin gamma 1)
- RBM3 (RNA binding motif protein 3)
- TPM1 (tropomyosin 1)
- FDFT1 (farnesyl-diphosphate farnesyltransferase 1)
- PDXK (pyridoxal kinase)
- RRM2 (ribonucleotide reductase regulatory subunit M2)
- ITGB5 (integrin subunit beta 5)
- TFDP1 (transcription factor Dp-1)
- TBCD (tubulin folding cofactor D)
- RPS12 (ribosomal protein S12)
- TAFA5 (TAFA chemokine like family member 5)
- FN3KRP (fructosamine 3 kinase related protein)
- AP1M2 (adaptor related protein complex 1 subunit mu 2)
- HNRNPD (heterogeneous nuclear ribonucleoprotein D)
- TBC1D17 (TBC1 domain family member 17)
- GNB1 (G protein subunit beta 1)
- CALU (calumenin)
- MAPK6 (mitogen-activated protein kinase 6)
- MYH9 (myosin heavy chain 9)
- WNT11 (Wnt family member 11)
- SEC14L1 (SEC14 like lipid binding 1)
- GLS2 (glutaminase 2)
- EMC10 (ER membrane protein complex subunit 10)
- PDIA6 (protein disulfide isomerase family A member 6)
- TRPC4AP (transient receptor potential cation channel subfamily C member 4 associated protein)
- JPT1 (Jupiter microtubule associated homolog 1)
- LRPAP1 (LDL receptor related protein associated protein 1)
- ADAM9 (ADAM metallopeptidase domain 9)
- ZNF749 (zinc finger protein 749)
- KRT75 (keratin 75)
- CENPM (centromere protein M)
- DNAJC5 (DnaJ heat shock protein family (Hsp40) member C5)
- CDC40 (cell division cycle 40)
- STRBP (spermatid perinuclear RNA binding protein)
- C14orf132 (chromosome 14 open reading frame 132)
- SQLE (squalene epoxidase)
- NFATC2IP (nuclear factor of activated T cells 2 interacting protein)
- SCD (stearoyl-CoA desaturase)
- UBE2J1 (ubiquitin conjugating enzyme E2 J1)
- NAP1L1 (nucleosome assembly protein 1 like 1)
- KRT17 (keratin 17)
- SOAT2 (sterol O-acyltransferase 2)
- ATP5MC1 (ATP synthase membrane subunit c locus 1)
- TMEM132A (transmembrane protein 132A)
- ERG28 (ergosterol biosynthesis 28 homolog)
- CRELD2 (CRELD disulfide isomerase 2)
